# CPC015 MCF7 6H-mitotane-10.0

Organism: Homo sapiens
Source: Enrichr library LINCS L1000 Chem Pert
Set type: genes differentially expressed after treatment with a drug or compound
Resource: https://clue.io/

Up-regulated or higher (13):
AAGAB, ANK1, DMPK, INO80B, KLHL27, MVB12B, PLA2G2E, PRPF4, RAB11B, UTP25, ZNF821, ZNF83, ZNF862

Down-regulated or lower (5):
ZSWIM1 AOAH ALDH3B1 ZSCAN5A CDC14B
